Organism: Homo sapiens
Source: Harmonizome dataset Tahoe Therapeutics Tahoe 100M Perturbation Atlas
Set type: drug perturbation
Association: gene-drug perturbation associations by differential expression of gene following drug perturbation
Measurement: gene expression by RNA-seq

Increased expression (100):
- CDH11 (cadherin 11)
- TXNRD1 (thioredoxin reductase 1)
- GRAMD1B (GRAM domain containing 1B)
- HSP90AB1 (heat shock protein 90 alpha family class B member 1)
- SPTBN1 (spectrin beta, non-erythrocytic 1)
- NAMPT (nicotinamide phosphoribosyltransferase)
- ASPH (aspartate beta-hydroxylase)
- MYOF (myoferlin)
- TRIO (trio Rho guanine nucleotide exchange factor)
- EEF2 (eukaryotic translation elongation factor 2)
- DYNC1H1 (dynein cytoplasmic 1 heavy chain 1)
- COL8A1 (collagen type VIII alpha 1 chain)
- LIMCH1 (LIM and calponin homology domains 1)
- UBC (ubiquitin C)
- EPB41L3 (erythrocyte membrane protein band 4.1 like 3)
- GDA (guanine deaminase)
- PM20D1 (peptidase M20 domain containing 1)
- KYNU (kynureninase)
- FLNB (filamin B)
- LAMC1 (laminin subunit gamma 1)
- CRIM1 (cysteine rich transmembrane BMP regulator 1)
- FN1 (fibronectin 1)
- NEK7 (NIMA related kinase 7)
- PSD3 (pleckstrin and Sec7 domain containing 3)
- SAMD4A (sterile alpha motif domain containing 4A)
- DST (dystonin)
- NPM1 (nucleophosmin 1)
- RPL3 (ribosomal protein L3)
- PDLIM5 (PDZ and LIM domain 5)
- MYH9 (myosin heavy chain 9)
- CXCL8 (C-X-C motif chemokine ligand 8)
- TPM3 (tropomyosin 3)
- HSPD1 (heat shock protein family D (Hsp60) member 1)
- COL5A2 (collagen type V alpha 2 chain)
- TNIP1 (TNFAIP3 interacting protein 1)
- EIF4A1 (eukaryotic translation initiation factor 4A1)
- TGFBR1 (transforming growth factor beta receptor 1)
- HNRNPA1 (heterogeneous nuclear ribonucleoprotein A1)
- PDE10A (phosphodiesterase 10A)
- PABPC1 (poly(A) binding protein cytoplasmic 1)
- MSN (moesin)
- EZR (ezrin)
- PCBP2 (poly(rC) binding protein 2)
- ZEB2 (zinc finger E-box binding homeobox 2)
- CD109 (CD109 molecule)
- NONO (non-POU domain containing octamer binding)
- SET (SET nuclear proto-oncogene)
- TOP2A (DNA topoisomerase II alpha)
- CENPF (centromere protein F)
- CTNNA1 (catenin alpha 1)
- APLP2 (amyloid beta precursor like protein 2)
- ESYT2 (extended synaptotagmin 2)
- CTIF (cap binding complex dependent translation initiation factor)
- LDHA (lactate dehydrogenase A)
- DNAJC5 (DnaJ heat shock protein family (Hsp40) member C5)
- TBXT (T-box transcription factor T)
- EFNA5 (ephrin A5)
- EEF1A1 (eukaryotic translation elongation factor 1 alpha 1)
- HNRNPA2B1 (heterogeneous nuclear ribonucleoprotein A2/B1)
- HSPA8 (heat shock protein family A (Hsp70) member 8)
- RGS2 (regulator of G protein signaling 2)
- DOCK4 (dedicator of cytokinesis 4)
- ANXA1 (annexin A1)
- ENO1 (enolase 1)
- ITPRID2 (ITPR interacting domain containing 2)
- RTN4 (reticulon 4)
- TM4SF1 (transmembrane 4 L six family member 1)
- LOC112694756 (uncharaterized LOC112694756)
- PRRC2C (proline rich coiled-coil 2C)
- SPAG9 (sperm associated antigen 9)
- RASSF8 (Ras association domain family member 8)
- SRGAP1 (SLIT-ROBO Rho GTPase activating protein 1)
- SFPQ (splicing factor proline and glutamine rich)
- USP9X (ubiquitin specific peptidase 9 X-linked)
- ELL2 (elongation factor for RNA polymerase II 2)
- FLNA (filamin A)
- ZC3H11A (zinc finger CCCH-type containing 11A)
- GPRC5A (G protein-coupled receptor class C group 5 member A)
- COL4A6 (collagen type IV alpha 6 chain)
- PDIA4 (protein disulfide isomerase family A member 4)
- LAMA1 (laminin subunit alpha 1)
- ERRFI1 (ERBB receptor feedback inhibitor 1)
- MGAT5 (alpha-1,6-mannosylglycoprotein 6-beta-N-acetylglucosaminyltransferase)
- RAB3B (RAB3B, member RAS oncogene family)
- CSNK1A1 (casein kinase 1 alpha 1)
- ATP13A3 (ATPase 13A3)
- AHNAK (AHNAK nucleoprotein)
- COL4A5 (collagen type IV alpha 5 chain)
- PDIA6 (protein disulfide isomerase family A member 6)
- NBAS (NBAS subunit of NRZ tethering complex)
- APP (amyloid beta precursor protein)
- TMX4 (thioredoxin related transmembrane protein 4)
- ARHGAP29 (Rho GTPase activating protein 29)
- MKI67 (marker of proliferation Ki-67)
- BCAR3 (BCAR3 adaptor protein, NSP family member)
- SLC2A3 (solute carrier family 2 member 3)
- YWHAE (tyrosine 3-monooxygenase/tryptophan 5-monooxygenase activation protein epsilon)
- TNPO1 (transportin 1)
- ATP2B1 (ATPase plasma membrane Ca2+ transporting 1)
- PTEN (phosphatase and tensin homolog)

Decreased expression (100):
- CD55 (CD55 molecule (Cromer blood group))
- TPT1 (tumor protein, translationally-controlled 1)
- PDE4D (phosphodiesterase 4D)
- RPL35A (ribosomal protein L35a)
- VIM (vimentin)
- PTMA (prothymosin alpha)
- RPS24 (ribosomal protein S24)
- RPLP1 (ribosomal protein lateral stalk subunit P1)
- RPL31 (ribosomal protein L31)
- RPS6 (ribosomal protein S6)
- RPL37A (ribosomal protein L37a)
- HLA-B (major histocompatibility complex, class I, B)
- RPS8 (ribosomal protein S8)
- RPS19 (ribosomal protein S19)
- RPL34 (ribosomal protein L34)
- DPP10 (dipeptidyl peptidase like 10)
- RPS29 (ribosomal protein S29)
- RPL9 (ribosomal protein L9)
- CDH13 (cadherin 13)
- RPS25 (ribosomal protein S25)
- RPL36A (ribosomal protein L36a)
- RPL38 (ribosomal protein L38)
- NALF1 (NALCN channel auxiliary factor 1)
- RPS23 (ribosomal protein S23)
- PITPNC1 (phosphatidylinositol transfer protein cytoplasmic 1)
- RPL26 (ribosomal protein L26)
- TMSB10 (thymosin beta 10)
- RPS13 (ribosomal protein S13)
- AGAP1 (ArfGAP with GTPase domain, ankyrin repeat and PH domain 1)
- RPL37 (ribosomal protein L37)
- RPL12 (ribosomal protein L12)
- RPL11 (ribosomal protein L11)
- RPLP2 (ribosomal protein lateral stalk subunit P2)
- GAPDH (glyceraldehyde-3-phosphate dehydrogenase)
- PDE3A (phosphodiesterase 3A)
- FTL (ferritin light chain)
- RABGEF1 (RAB guanine nucleotide exchange factor 1)
- RPS16 (ribosomal protein S16)
- WSB1 (WD repeat and SOCS box containing 1)
- ADAMTS6 (ADAM metallopeptidase with thrombospondin type 1 motif 6)
- RPL36 (ribosomal protein L36)
- RPS21 (ribosomal protein S21)
- DHRSX (dehydrogenase/reductase X-linked)
- STC1 (stanniocalcin 1)
- RPL19 (ribosomal protein L19)
- EIF1 (eukaryotic translation initiation factor 1)
- RPS14 (ribosomal protein S14)
- CTSL (cathepsin L)
- RPL7A (ribosomal protein L7a)
- RPLP0 (ribosomal protein lateral stalk subunit P0)
- RPS12 (ribosomal protein S12)
- NDRG1 (N-myc downstream regulated 1)
- HLA-A (major histocompatibility complex, class I, A)
- VCL (vinculin)
- CTNND2 (catenin delta 2)
- WARS1 (tryptophanyl-tRNA synthetase 1)
- SMYD3 (SET and MYND domain containing 3)
- VDAC1 (voltage dependent anion channel 1)
- RPS11 (ribosomal protein S11)
- RPS20 (ribosomal protein S20)
- CUX1 (cut like homeobox 1)
- AUTS2 (activator of transcription and developmental regulator AUTS2)
- RPL13A (ribosomal protein L13a)
- RPS17 (ribosomal protein S17)
- RPL27 (ribosomal protein L27)
- GNAS (GNAS complex locus)
- RPL23 (ribosomal protein L23)
- ACTG1 (actin gamma 1)
- RPS28 (ribosomal protein S28)
- RPL27A (ribosomal protein L27a)
- PLCB1 (phospholipase C beta 1)
- RBMS3 (RNA binding motif single stranded interacting protein 3)
- B2M (beta-2-microglobulin)
- RPS10 (ribosomal protein S10)
- BTG1 (BTG anti-proliferation factor 1)
- UQCRB (ubiquinol-cytochrome c reductase binding protein)
- ZBTB20 (zinc finger and BTB domain containing 20)
- NCKAP5 (NCK associated protein 5)
- SQSTM1 (sequestosome 1)
- RPL28 (ribosomal protein L28)
- IFIH1 (interferon induced with helicase C domain 1)
- S100A6 (S100 calcium binding protein A6)
- IMMP2L (inner mitochondrial membrane peptidase subunit 2)
- KPNB1 (karyopherin subunit beta 1)
- RPL32 (ribosomal protein L32)
- PRKN (parkin RBR E3 ubiquitin protein ligase)
- AEBP2 (AE binding protein 2)
- CYP1B1 (cytochrome P450 family 1 subfamily B member 1)
- SLC25A37 (solute carrier family 25 member 37)
- SOX4 (SRY-box transcription factor 4)
- EEF1B2 (eukaryotic translation elongation factor 1 beta 2)
- RPS3 (ribosomal protein S3)
- TOMM7 (translocase of outer mitochondrial membrane 7)
- SOX6 (SRY-box transcription factor 6)
- SERPINE2 (serpin family E member 2)
- S100A10 (S100 calcium binding protein A10)
- ANKHD1 (ankyrin repeat and KH domain containing 1)
- RAB31 (RAB31, member RAS oncogene family)
- RPL30 (ribosomal protein L30)
- IER3 (immediate early response 3)

Gene set: Minodronic acid_NCI-H460
Minodronic acid perturbation in NCI-H460 cell line (Tahoe Therapeutics)
